ZNF302
Homo sapiens, CM4AI KOLF21J CRISPRi Gene Perturbation Atlas, Harmonizome

Up-regulated genes (212):
ADAM20, AGTR1, ALG5, ALOX15B, ANKRD6, APBB3, ARRDC5, ART5, ASB4, ASMT, ATP2B3, AZIN2, BATF2, BEAN1, BMP2, BTNL2, C1orf87, C3orf22, C5AR2, C9orf152, C9orf50, CCT5, CD8A, CDH10, CDK15,
CEBPE, CFAP68, CFAP99, CFH, CHRM4, CHRNG, CLEC4G, CLTB, CNPY4, COL5A3, COX8C, CPA4, CPT1B, CRYBG3, CTSO, CTXND2, CXCL16, CYP24A1, CYP2C18, CYP4B1, CYSRT1, DCAF12L2, DGAT2L6, DLC1, DMTN,
DNAH10, DNAJA3, DRD2, DUSP29, ECEL1, EDN1, ELSPBP1, EPPIN, ERICH6, ERVV-2, FGF8, FLAD1, FOLR2, FOSB, FRMD8, FTCD, GATA2, GFRAL, GNG8, GOLGA6B, GPR85, GZMM, H1-6, H2BK1, HDC,
HES7, HPCAL4, HPGDS, HRG, HSPBAP1, HTR2B, HTR3E, HTR4, ICAM5, IGFL4, IL27, ILDR2, INAVA, INCA1, IRF8, KCNE1, KCNH3, KCNK3, KIF3A, KIRREL2, KISS1, KY, KYNU, LAIR1, LDHB,
LGALS4, LRRC74A, LRRN4, LSMEM2, MAB21L1, MAGEB1, MAGEC3, MAJIN, MAP6, MOS, MRC1, MRFAP1, MRPL41, MSS51, MYLK4, NANOS2, NANP, NBPF1, NCKAP5L, NCMAP, NDUFA8, NEK10, NIM1K, NOX3, NR2C2AP,
NRROS, NUDT18, OIT3, OPTC, OR14J1, OR2B6, OR56A3, OSBPL3, OSGIN1, OVOL3, PAQR6, PBOV1, PCDHB13, PGAM4, PIGB, PITX3, PLD4, PLSCR5, PMP2, PNLDC1, PNLIPRP3, POTEF, POU3F2, PPIAL4G, PRDM7,
PREB, PRELP, PROB1, PROZ, PRSS50, PSG3, PSIP1, PTPN20, QSOX2, REV1, RGPD3, RORC, RPL18A, RXFP2, S100PBP, SAMD11, SCD5, SCRG1, SCRT2, SDR16C5, SEMG1, SFTPD, SH2D6, SHISA7, SIDT1,
SIK3, SLC22A14, SLC22A7, SLC39A5, SLC5A2, SLC6A20, SMCP, SPATA22, STAR, STIP1, TAFA3, TARS1, TBC1D10C, TCEA3, TEX9, THSD1, TLR8, TM9SF4, TMEM170B, TMEM268, TMPRSS13, TRIM10, TRIM73, TRPV5, TSPAN16,
TUBA3D, TUBB8, UCP3, VSIG10L2, VTCN1, WBP2NL, WFDC13, WFDC8, WNT9B, ZBTB7B, ZMYND12, ZNF366
